STX11
Homo sapiens, Harmonizome dataset LINCS L1000 CMAP CRISPR Knockout Consensus Signatures

syntaxin 11. This gene encodes a member of the syntaxin family. Syntaxins have been implicated in the targeting and fusion of intracellular transport vesicles. This family member may regulate protein transport among late endosomes and the trans-Golgi network. Mutations in this gene have been associated with familial hemophagocytic lymphohistiocytosis. [provided by RefSeq, Jul 2008] (NCBI Entrez Gene Database, 8676)

Link: https://ncbi.nlm.nih.gov/gene/8676
Set type: gene perturbation
Association: gene-gene associations by differential expression of gene A following perturbation of gene B
Measurement: gene expression by L1000 assay

Increased expression (250):
GAPDH PTK2 HBB ZDHHC6 ACP3 TMEM14B GREB1 NMU ADI1 CETN2 SERPINA1 USP7 WFDC2 CPVL GSTO1 PRDX2 LYZ ARL3 SNHG32 TM7SF2 ABCC4 EMX2 POLE2 RPS5 SORD
GCA NRGN SGMS1 NPY ECI2 IFT46 RPS4Y1 STEAP1 CD52 CST3 SAR1B TACSTD2 COPS4 RDH11 HBD PLN MSMO1 CTSH GLO1 IDH2 CCNA2 NHS ID1 MSLN ASF1A
LTA4H SLC44A4 MAL SFTPD ALOX5 TMOD1 CCL15 RPL29 PPP3CB EIF2AK2 CXCL9 CRISP3 SRGN AHSP GPX1 HMBS SCGB1A1 IFITM3 ODC1 COQ2 LRIG1 POLB ARG1 FUCA1 NSL1
DCXR LRBA PRKAR2B CLEC4A CDS1 MNDA TCF21 ENC1 EHF IFT52 H1-0 SELENOW HSDL2 EIF1AY DMAC2L FAM171A1 TAL1 NKX3-1 MPP1 RGS10 NIBAN1 KRCC1 DLEU1 CCNB1IP1 MB
RGCC DES PSMA6 SEC13 NCOA4 TGM2 PRKRA LMO2 DNAJA3 GMPR SLC19A2 ZBED8 SLC22A4 PLAT SLC4A1 EAPP SETMAR RHOT1 PPP2R3C NPM3 PGD BCL11A CD2 H2AC25 CNIH1
CASP8 SLC39A8 TMEM165 WNT5A GSAP MS4A4A HIKESHI DCK SNRPB TIMM8B SPTSSA VBP1 EGR3 RASGRP1 NBL1 MSMB IGFBP2 CD48 CSTA MYCL LST1 MICAL2 PLEKHF2 TRAPPC2L GNG10
SKIC8 NQO2 IDO1 LTF EFEMP1 DET1 NAT1 TMC5 RPA2 RBM7 VEGFC ALAS2 KLF1 SERP1 LCN2 NUSAP1 SLC35A3 RLIG1 ATP10D PRKAG1 BIRC5 ALDH6A1 CFI CD9 FGFR1
THBS1 TMEM38B SCEL PPP3CA CRYM SNAP23 CLEC7A UBE2E1 GDI2 SLC37A4 SRPRA ARF4 GYG1 ETS2 LRRC17 NUPR1 EVI2A ERI2 SRP9 POP4 ANXA3 FCN1 TMEM187 MYH2 LAMP2
TPPP3 C7 AKR7A2 RAB13 PFDN5 PRMT1 THYN1 ZSCAN31 PSPH ASB13 RCN2 EXPH5 SERBP1 COL18A1 ASNSD1 LY86 LTBP1 GNAO1 S100A9 ATRAID TRMT5 SKP1 KLK3 FCER1A PFKM
CYFIP1 NDUFB5 SPARCL1 COL4A5 MPZL2 UBL3 COXFA4 PAK1 ALDH1A2 CDH1 MANSC1 GLRX5 CUEDC2 NQO1 SIAH2 SFTPA2 PAK1IP1 UBE2E3 ACTL6A PLA2G12A CDC42EP3 ATP5F1C NAV3 RPL10A KPNA3

Decreased expression (248):
GOLGA8A, HSPA1A, GLOD4, BHLHE41, HEATR1, POSTN, CRABP1, MT1X, SCGB2A2, MGLL, XIC, CHGB, SPATA20, NRCAM, FNDC3B, IER5, LAMB1, PEG10, INSR, HSD17B2, KCNJ16, APOD, ADM, PROM1, TPD52,
NEAT1, SYNGR3, CRYAB, SPINK1, EFHD1, ANKRD11, OLFML2A, TENT5A, PCDH9, LGALS4, PFKFB3, DUSP5, ABCG2, LY6E, PLAAT3, HSPA6, ASS1, HSPA9, KRT14, GOLGA8H, SLC38A1, GAL, PTGER4, L1CAM, RRAGC,
AKAP12, TWIST1, PMP22, CEACAM7, CTSZ, MAGEA3, POLG2, NBPF10, PPFIBP2, ACTN4, PIP, KRT20, UPP1, RBM34, POU2AF1, NFKBIE, KLF6, INA, SPINK2, PLXND1, EDNRB, MAP7, SWAP70, UCHL1, HIP1R,
NDRG1, PCSK5, MT1H, IGF2R, SLC75A1, TFPI2, PLK2, RHOF, DDX21, VPS37B, IGF2BP3, CFD, NID2, RNF128, ACD, RND3, PLXNA1, FCGBP, KRT7, BCL3, SNRNP70, PLEKHM1, CDH17, DENND1B, PLOD3,
OPHN1, CRK, AKR1B1, HMOX1, SAMD4A, VAMP1, SPTBN1, PUF60, BRD4, CCNB1, TPBG, INAVA, SLC12A2, IPO13, RBMS1, ANGPTL4, FGB, SOX10, ARHGEF40, CDK5RAP3, LRRFIP1, EPS8L2, U2SURP, SGCE, HSPH1,
MUC2, NFIB, TXLNA, HSP90AA1, SCRIB, MCM2, CCN3, CSRP2, RBPMS, AQP8, MICAL1, SHC1, NEFM, PKD1P1, PXDN, ACAA2, STC1, DDX3X, JMJD6, HEPH, ENPP2, TUBB2B, MAB21L1, PNMA8A, YWHAE,
MYO1B, PELI1, NTRK2, TENT4A, CHD4, PLIN2, PTHLH, FKBP11, SQSTM1, MNT, RASA4, MT1F, IMPDH1, DNMT3A, CLIP2, KPNA2, ARL14, EHD3, CGA, SOX4, DYNLL1, RGS16, AP3D1, TCTA, PAX6,
SNX7, RTN2, COL9A3, SEMA6A, TTR, SCGB1D2, IRF4, GCNT3, CXCL5, ZZEF1, SCD5, PIM1, ABCB1, TP63, CPT1A, ROPN1B, LPCAT1, EDN3, GPRC5B, MINK1, ZNF281, TCP1, PCK1, EIF5B, ABCC3,
WSB1, COL6A1, MT1G, IGSF3, HOXC6, IFIT1, MT2A, NPDC1, FAM110B, MAFG, ETS1, SF3A2, ACADVL, ZEB2, TCTN2, TGFBR3, S100A11, BRINP1, TICAM1, KLF11, KLF7, SMAD3, PNMA2, ANXA1, GLDC,
CTSA, SCPEP1, KLHL24, ATP2A3, EIF6, GAREM1, MAGEA12, RBM26, SLC29A1, LAMP1, FARP1, SLC2A3, SLC2A6, IFNGR1, ANGPT1, CXCL14, TTC39A, NDRG4, COL6A2, ENTREP1, ITGA6, TRAK1, CLCN7
